Gene list: decitabine 451668 mouse GSE4768 sample 3105
Species: Mus musculus
Database: Enrichr library Drug Perturbations from GEO
Study: GSE4768
Set type: genes differentially expressed after treatment with a drug or compound
Resource: http://www.ncbi.nlm.nih.gov/geo/

Up-regulated or higher (287):
Eif2s3x, Anxa1, Cpe, Glipr1, Ier3, Higd2a, Cited2, Mt1, Mt2, Col4a1, Plk2, Arpc3, Gask1b, Cfl1, Serpine2, Dynlt3, Tgm2, Pnp, Myl9, Smim15, Atp5f1b, Polr2l, Ccng1, Degs1, Snx7,
Timp1, Arln, Psmd8, Chchd2, Krt18, Ptgr1, Prss23, Cox6b1, Zmpste24, Odc1, Lce1h, Litaf, Vgll3, Cct2, Cd44, Rab7, Bag2, Ran, Ctsd, 3930401B19Rik, Hspa8, BC094435, Atp6v1d, Sgk1, Tpm1,
Ccn2, S100a6, Mtpn, Lamp1, Sap18b, Prdx1, Cnbp, Rars1, Atp6v0c, Loxl2, Sqstm1, Pdcl3, Phlda1, S100a4, Psma2, H2bc13, Rheb, Acta1, Saa3, Dnajb9, Mtap, Ecm1, Cox6a1, Cryab, Nhp2,
Ubc, Steap1, Crlf1, BC031181, Adam9, Prnp, Rps27l, Nop10, Cox4i1, Pomp, Sat1, Cep20, Nme2, Cox5a, Niban2, Nars1, Mdh2, Spp1, Dazl, Gm9222, Cat, Tomm20, Mak16, Dusp4, Psmb7,
Ngf, Pfn2, Grem2, Hacd1, Clptm1l, Tceal9, Ywhag, Tceal8, Atp6v1c1, Ube2e1, 2700079J08Rik, Atp6v0e, Filip1l, H4c3, Gng11, Akirin1, Mdm2, Akap12, F630007L15Rik, Eif5a, Rgs16, LOC100505088, Csrp1, H1f2, Tcl1b3,
Pgam1, Hspd1, Gm3150, Abracl, Asb5, Ereg, Plac8, Tmsb4x, Timm17a, 1200016E24RIK, Nppb, Uchl1, Cald1, Plaur, Slpi, Taldo1, Fez2, Ppa1, Mcfd2, Gm13363, Inhba, Akr1b1, Esd, Eef1e1, Psmb5,
Plin2, Ftl2-ps, Uqcrc1, Acot10, Cndp2, Slc25a3, Tfpi, Cxcl1, Rtn4, Ppbp, Txnrd1, Atp6v1a, Ass1, Thbd, Ckb, Rhox5, Actn1, Cd24a, Pgd, Rhob, Fth1, Nfkbia, Serpinb2, Atp1b3, Cox17,
Ccnd1, Ampd3, Cfl2, B2m, Tsc22d1, Gdf15, Gvin1, E430024C06RIK, Hsp90aa1, Crim1, Cycs, Hmox1, Txn1, Axl, 1200015M12Rik, Crct1, Arhgdib, Pvr, Bex3, Acot9, Pmaip1, Cct6a, Capn2, Cd151, Rras2,
Serinc1, Anxa5, Serpinb6b, Tpm2, Gm7334, Fhl1, Smad7, F2r, Gm4076, Nme1, Psmb3, Dstn, Psma7, Cldn12, Myl12a, A130040M12Rik, Cct7, Hspb1, Tpm4, Cstb, Hmga1b, Actn4, Cacybp, Tagln, Csf1,
C1qbp, Pakap, Hbegf, Anxa3, Col8a1, Cnn1, Noct, Tnfrsf12a, Gm5526, Crip2, Mmd, Serpine1, Tmem70, Tfpi2, Actg1, Cavin2, Cdkn1a, Ctsb, Actg2, Cck, S100a10, Nqo1, Vcp, Vdac2, S100a11,
Psmd14, Slc25a24, Ctsl, Tes, Ftl1, Myadm, Ctps1, Prl2c2, Hsd17b12, Hmga2, Thbs1, Ccl7, Msn, Rpl39l, Aga, Htra1, Wdr1, Dusp1, Procr, Ltbp2, Tuba4a, Gcsh, Tm4sf1, Ankrd1, Rexo2,
Itpripl2, Gm4354, Prdx6, Mfge8, Mmp10, H2bc4, Serpinb9b, Ccl2, Ptgs2, Cyc1, Rpl36al, Gsto1

Down-regulated or lower (313):
Scd2, Rpl32, Egr1, Rps15a, Gm5643, Maged1, Golga7, Ldha, Thbs2, Gm5805, Ppib, Adgra2, Rpl23a, Col1a1, Ndufb11, Ccn3, Fdps, Hax1, Ctsk, Pdgfra, Pdgfrl, Zfhx4, Grb10, Tcea1, Hspa9,
Colec12, Pcbp1, Rps10, Nrep, Rpn1, Postn, Lama4, Ly6a, Hmgb1l, Fbn1, Lum, Snrpe, Tmem165, Tmem45a, Asns, Rpl14-ps1, Scpep1, Dek, Hnrnpa3, Dcn, Idi1, Itm2b, Igfbp4, Atf5, H2ac23,
Lamp2, Peg3, Agtr2, Rpl21, Rtraf, Serpinf1, Eva1b, LOC100503055, Scp2, Ctdsp2, Fzd1, Rps19, Crtap, Ptn, Cthrc1, Cst3, Mettl9, Stmn1, Slit2, H19, Elovl5, Eif4b, Prdx4, Fndc3b, Mfap2, Ndufa13,
Gpx7, Sec23a, Sfrp2, Cyb5r1, Morf4l1-ps1, Uba52, Ppp1cc, Mat2b, Col5a2, Timp3, Hif1a, Rps8, Emc2, Septin7, Egfl6, Fmr1, Rpl17, Rps20, Mylip, Lgalsl, Rpl10a, Plpp3, Sfr1, Hnrnpa0, Hmgcs1,
Pcolce, Zfp36l1, Ogn, Plagl1, Smc4, Gm10335, Rps3a1, Naca, Cnn3, Eif3f, Srsf5, Fibin, Ifitm2, Fabp5, Klhl9, Rpl27a, Sparc, Fos, Svil, Hmgn2-ps1, Atf4, Cdkn1c, Cmtm3, Rpl35, Eprs1,
Mmp2, Rps14, Gm12508, GM3601, H3f3b, Morf4l1, Tgfbi, Rpl36a, Col5a1, Sfrp1, Pkd2, Sqle, Gm10709, Btg1, Ndufa2, Vegfd, Bnip3, Atraid, S1pr3, Gas5, Rpl19, Gulp1, Rpsa, Rpl3, Abi3bp,
Il6st, Stt3a, Rbms3, H1f0, Serpinh1, Tnfaip6, Capn6, Adamts5, Adamts1, Thy1, Hcfc1r1, 2410006H16Rik, Mest, Rpl22, Gm6402, Hmgb1, Ms4a4d, Emb, Ier2, Eif1, H2az1, Fzd2, Eif3c, Olfml3, Rplp2, LOC630855,
H3f5, Csgalnact1, Rab9, Rbbp7, Rpl13, Col1a2, Cxcl12, Rpl15, Ugt1a10, Pnrc2, Ly6c1, Zfas1, Acat1, Vcan, Tmem119, Irs1, Adam12, Nedd4, Prrx1, Rps17, Vwa5a, Tpi1, Copz2, Mgp, Col12a1,
Psat1, Lpl, Cdh11, Rnf150, Morf4l2, Aspn, Trib3, Bicc1, Rps18-ps6, Gm10268, Gm11847, Rpl4, Rps15, Lpar1, Atp5pd, Sulf2, Ifitm3, Mmp14, Bgn, Man2a1, Gas1, Tmem64, Ptma, Adh1, Fstl1,
Gm9790, Gm2710, Col11a1, Col6a3, Selenop, Snai2, Fau, GM19420, Fkbp9, Aldh1l2, Matn2, Rplp1, Fbln5, Mrpl24, Oxct1, Itgbl1, 2310022B05Rik, Rnd3, Marcks, Slit3, Myh10, Nfix, Srpx, Kcne4, Zfp503,
Lox, Rpl34, Igf1, Armcx2, Rpl31-ps12, Rpl14, Mfap4, Anapc5, Dpt, Tnmd, Rnase4, LOC100048552, Rpl8, Zfp521, Tgfbr3, Fbn2, Rpl22l1, Tgfbr2, Rpl6, Nr4a1, Rpl28, Wls, Pdgfrb, Ecrg4, LOC100503721,
Igfbp3, Eid1, GM19558, Mxra8, Rpl35a, Krtcap2, F3, Crabp1, Lrrc17, Gm14419, Fat4, Clmp, Rps7, Col6a2, C1qtnf3, Col3a1, Cnpy2, Pxdn, Rpl17-ps10, Matr3, Col6a1, Rps27rt, Ero1a, Snhg12, Rps4x,
Mgst1, Rcn3, H3f3a, Rps21, Rbm3, Cbfb, Idh1, Eif3e, Mfap5, Islr, Itm2a
